ANAPC4
Homo sapiens, CM4AI KOLF21J CRISPRi Gene Perturbation Atlas, Harmonizome

Up-regulated genes (396):
PLXNB2 GTF3C5 TBC1D19 PPME1 NTRK3 CCDC30 TARS3 TDP2 MICALL1 MAGOHB PRKAB1 RBBP7 DUSP19 GRIK5 MYO19 KIAA0753 DIP2A ZSCAN10 H3C12 STOM CHRNA7 GORAB COQ10B TMEM134 LRTM1
TMEM170B WDR74 LHFPL5 ABCA1 NEK11 MAD1L1 C14orf39 METTL1 DIMT1 DENND11 CENPK UTP23 CXXC4 H1-4 PRDM14 CXCL2 FLII TCFL5 PWP1 CDC42SE1 P2RX5 NOVA2 S1PR1 SERHL2 FLYWCH1
LHFPL6 DCTN3 LIMS1 ZNF428 CDC40 SLC9A8 ZC3HC1 TMEM220 WNK1 NSUN3 PIGBOS1 E4F1 C5orf34 SEC24A MPDU1 KIN ERVH48-1 ARK2C ZNF689 RETREG2 SQSTM1 SDHA RAB1B KIAA1143 SDK2
RNF19B MFAP3 SELENON BLVRA SH3GLB2 COG2 EXT2 ESCO1 AKAP19 RHBDL1 SLC44A3 FLT3 PLAC8L1 CA4 RABIF MTIF3 SESN1 GYS1 PLEKHG4 GCFC2 PLBD2 H1-2 MRPS35 AZI2 SPMIP5
GBF1 ZNF44 EBLN2 GIPC1 STARD4 TSLIG2 BEX5 PPTC7 HACD1 UCK1 MGAT4B UROD JPH1 MTHFD2L PTEN PRKCQ SPDYA PARN TTLL7 TTC9 IFI6 YIPF1 CPSF2 RUBCN LRRC69
GPR162 CLPTM1 NCDN C6orf47 RNF157 ZNF43 C5orf63 ZNF24 HTR1D COL14A1 RSPH6A IFT20 H3C11 DGAT1 CASP6 ZNF595 ZNF185 ZNF561 SEMA4B RAB23 ZNF576 SPON2 CBX6 ADPRS SDHB
MYO1C OPHN1 PLOD1 HDDC3 HDIP1 DCAF15 PILRB WDR5 STK25 AFF4 ITPK1 VAV2 ARL17A PLEKHA3 STAC3 GINS2 ARRB2 BMPR1B KHNYN EXOSC6 CD200R1L ACRV1 USP1 CRACDL SORCS2
MAST1 ZDHHC21 EDIL3 TYW5 AARS1 ARFGEF2 DENND2B ANKH ZNF30 BMP8A FPGS YPEL5 FIGNL2 SHCBP1 MBP IL17RE FIBP RWDD2A HMGN4 ERP44 SPOCK3 ATF2 NXT2 SMN1 CEP295
DNAJB11 TRAF4 H2AC12 GK5 CD7 DPAGT1 MROH1 TMEM63B SLC67A1 EEIG2 UQCC6 SRD5A3 CASTOR1 TMEM101 CPSF1 CSTPP1 GAS7 LOXL3 PPRC1 STT3A VEGFB CSAD SLC49A4 ACOT13 VEPH1
PPP2R1B WDR53 KLHL5 HS6ST3 EPHX2 MRTO4 CTSD CCHCR1 CHST1 ZNF3 ELOVL7 GRM7 STC2 TMC1 ZNF273 RNFT2 FSBP ABHD17B NGF FKBP3 UBN1 ZNF12 CCDC3 DSCC1 GOT1
COL21A1 ST14 PYCR1 H1-5 ATP6AP1 DHX16 CTBP1 DDIAS OVOL3 ZDHHC5 STK32C OXR1 ARHGAP22 COMMD9 IER5 TNFRSF10A ATL3 FUT9 ERBB3 GOSR1 CPT1C RENBP RGS10 SLC33A1 ECT2L
PAXBP1 SLC38A12 THOC1 GCDH TTI2 SNX13 INO80C H3C8 SNAP47 VAMP4 PLXNA1 NUP85 DVL3 NIN CTHRC1 SPRYD4 MDM4 RHD SHPK DNAH5 IFT81 MCTP1 CES2 C1orf56 NPC1
PIK3R2 ZNF282 CD44 BAG6 DAP3 TRIM25 FHDC1 MAPDA TTLL4 HESX1 EED SBF1 SLC35A4 OTUD5 PEX14 SOCS3 SLF2 PRKAR1A HECA ZBTB33 GNPTAB EPC1 USE1 SLX4 TMEM263
ADPRM TCEAL7 ERV3-1 FNDC4 STX12 GATC SULF2 PDCD2L NEK3 EMP2 NSMAF KLHL12 NIPAL1 SERPINB1 KMT5B CD99L2 ACSF3 KCNIP4 IRS4 SMYD3 FGF14 MMAB CTTNBP2 INTS9 SLC6A11
DGKD LRRC23 ARHGEF39 DENND6B PTPRU ZSCAN30 STXBP1 CDC73 GLMN TPD52L1 RAD9A CLPTM1L GRIPAP1 TUBB8 MPPE1 GLI1 C12orf60 PSTK NRL FAM193B GIPC2 P3H2 PI4KA ALKBH8 BCL2L13
NLE1 L2HGDH MAGI2 KREMEN2 PLPPR1 DCXR SLC4A5 FAM168B MRPL44 DPF2 NUPR1 SRRD ARSG ZNF225 VRK2 DNAH3 GDAP1L1 PCED1B CSNK1G1 H1-1 RMP24
